# Clonazepam-2500 mg/kg in CMC-Rat-Heart-5d

Organism: Rattus norvegicus
Source: Enrichr library DrugMatrix
Set type: genes differentially expressed in rat or human cells and tissues after a compound
Resource: https://ntp.niehs.nih.gov/drugmatrix/

Up-regulated or higher (279):
Abcc1, Abcf1, Abtb2, Adora3, Adprs, Afg3l2, Auh, Aifm1, Akap1, Akap4, Aldh6a1, Alpk3, Ankmy2, Anp32e, Aqp7, Armc10, Asic3, Asxl1, Atp5f1a, Atp5mc1, Atp6v0b, Atp6v0e2, Baat, Bach1, Bag3,
Banf1, Bmpr2, Btbd2, Bzw2, C1qbp, Calm3, Camk2g, Capn15, Ccdc47, Ccng1, Ccnt2, Cd63, Cdc42, Cdk11bl1, Cdv3l1, Ciao2b, Ciapin1, Cisd1, Cisd2, Clcn1, Clp1, Clpx, Clu, Cmbl, Coa5,
Col6a1, Cops4, Cops9, Copz1, Coq9, Cox8b, Cpd, Cpne3, Cpt1b, Creg1, Cryab, Csde1, Cxxc5, Cyb5b, Cyp51, Daam1, Dab2ip, Dapk1, Ddc, Ddx27, Ddx6, Desi2, Dkk3, Dlat, Dlc1,
Dsp, Dusp2, Dusp7, Dync1li2, Dyrk2, Egln1, Ehd1, Eif5b-ps1, Etf1, Faap24, Fam162a, Fam174a, Fam98a, Fbxw5, Fech, Fh, Fhl2, Fitm2, Fkbp1a, Fmc1, Folr1, Foxa3, Furin, Fyttd1, G0s2,
Galnt2, Gatad2b, Gbe1, Gda, Gga3, Ghdc, Gipc2, Gja1, Gldc, Glod5, Glul, Gnao1, Golga4, Gpc1, Gpr21, Gsta2, Hadhb, Hbs1l, Hmga2, Hnrnpm, Hrc, Hrg, Hspb6, Igfbp3, Inhbe,
Isg20l1, Itga7, Itm2c, Kansl2, Kat2b, Kcna2, Kcnk3, Kgd4, Klc1, Klc2, Klf7, Kmt5c, Lamtor2, Ldaf1, Ldhb, Lman1, Ltap1, Macrod1, Maf1, Mag, Mcee, Mcrip2, Mdh2, Med1, Mef2a,
Mgat3, Mmp2, Mrfap1, Mrpl18, Mrpl43, Mrps5, Msl2, Mtdh, Mtus1, Ndufa10l1, Ndufa3, Ndufa5, Ndufaf8, Ndufb11, Nedd4, Nexn, Nfib, Nlgn2, Nptxr, Ntmt1, Obscn, Optn, Pabir1, Pacc1, Pacsin2,
Pacsin3, Pcbp1, Pcca, Pccb, Pde4dip, Pecr, Penk, Pex19, Pgam1, Pgap6, Phlda1, Pkd2, Pld2, Plin3, Plpp3, Plpp7, Plxnb1, Pmpca, Podxl, Polr2c, Popdc2, Ppa1, Ppp1r18, Ppp1r3c, Ppp2r1b,
Ppp4r3a, Prps1, Psmd11, Psmd2, Ptpn11, Pts, Qki, Rai14, Rbpms2, RGD1561181, Rhot1, Rpl23, Rpl32, Rpl6, Rps3a, Rps8, Rrad, Rtl8a, Rxrg, S100b, Sat2, Scn4a, Scn7a, Selenoh, Serpini2,
Sertad2, Sf3b2, Sgcb, Slc16a1, Slc25a30, Slc25a4, Slc38a2, Slc4a1ap, Slc6a18, Smpd1, Snw1, Sod1, Sorbs1, Sox18, Sptbn1, Srgn, Stard7, Suclg1, Dst, Sumo3, Tacr1, Tcf4, Tcp1, Thada, Thap3,
Timm10, Timm8a1, Tle5, Tmed10, Tmem82, Tnf, Tnfsf12, Tns1, Tomm22, Tpt1, Trnt1, Tsc22d4, Tspan3, Ttn, Tubb4b, Txlnb, Ube2j2, Ubqln4, Uqcrh, Usp14, Vdac2, Vdac3, Vegfa, Vps25, Vps51,
Wbp2, Ybx1, Ybx3, Zfand6

Down-regulated or lower (320):
Abra, Acaa2, Acadl, Acadm, Acads, Acot13, Acsl1, Acta1, Actn2, Acy1, Adam15, Adamts1, Adamtsl4, Adprhl1, Akr1a1, Akr1b1, Akr1c14, Alas1, Alas2, Anxa1, Ap1s2, Araf, Arf5, Arhgap21, Arid2,
Arl6ip5, Arl8b, Atf3, Atp5f1d, Atp5mc3, Atp5mf, Atp5pb, Atp5po, Babam2, Baiap2, Bckdk, Bpgm, Bsg, Btbd1, Btf3, Btg2, Calm2, Canx, Casq1, Casq2, Cavin1, Cavin2, Cavin3, Ccdc80, Ccl6,
Ccn2, Ccni, Cd36, Cd74, Cebpd, Chordc1, Chpt1, Cidea, Ckm, Clic2, Clk4, Col4a1, Col4a5, Col5a1, Col5a3, Col6a3, Copb2, Cops6, Coq3, Cox5a, Cox7a2l, Cox7b, Cr1l, Crat, Cs,
Csrp1, Csrp3, Cstb, Ctbp1, Cycs, Cyp4b1, Dcn, Dcxr, Decr1, Depp1, Dhrs1, Dhrs11, Dhrs7c, Dnajc15, Doc2g, Dot1l, Dstn, Dusp3, Dynll1, Eci3, Eef2, Efr3a, Ehd2, Eif4a1, Eif4ebp1,
Eln, Emc10, Enc1, Ergic1, Etfb, Ezr, Fabp4, Fhl1, Fitm1, Fos, Fth1, G3bp2, Gadd45a, Gclm, Gdi2, Got2, Gpx3, Grpel1, Gstp1, Hacd1, Hadh, Hcfc1r1, Herpud1, Hhatl, Hibadh,
Hk1, Hltf, Hmgn3, Hsf1, Hspa5, Hspa8, Hspb7, Hspb8, Htra1, Ibsp, Idh3g, Ifngr1, Igfbp5, Immt, Inha, Inpp5a, Isca1, Itgb1bp2, Kars1, Kcnt1, Kdelr1, Kiaa1191, Klhl41, Kmt2b, Lage3,
Lamb2, Lamp1, Ldha, Ldhal1, Lgals1, Lgals3bp, Lias, Lmcd1, Lmod2, LOC100125365, LOC685548, Loxl1, Lrg1, Ltbp4, Lum, Maged2, Manf, Mfap5, Mfge8, Mgp, Micos10, Mlip, Mpc1, Mpnd, Mpst,
Mrpl17, Mrpl41, Mrpl9, Mrps16, Mrps18a, Mrps23, Mrps9, Msrb1, Mtch2, Mtmr6, Mybpc3, Myh9, Myl3, Nap1l4, Ndrg4, Ndufb10, Ndufb5, Ndufb8, Ndufv2, Nek7, Nfe2l2, Ngdn, Nit2, Nme2, Nptn,
Nr0b2, Nrep, Oas1k, Ola1, Ostf1, Oxa1l, P4hb, Pdia3, Pdk1, Pdk4, Pdlim1, Pdlim3, Pdrg1, Per1, Pfdn5, Pfkm, Pgk1, Phospho1, Plat, Plekhf1, Pls3, Pmp22, Popdc1, Postn, Ppif,
Ppp1cb, Prkar1a, Prph, Psma1, Psma4, Psmb7, Psmd12, Psme1, Tep1, Ptgis, Ptgr2, Pxmp2, Rab11a, Rack1, Raly, Ramp2, Ran, Rapgef5, Rarres2, Rbm39, Retsat, Rhoa, Rhoc, Rnf7, Rpl10,
Rpl10a, Rpl12, Rpl29, Rps10, Rps11, Rps15, Rps17, Rps20, Rps6, Rpsa, RT1-Da, Samm50, Sccpdh, Sdf4, Sec31a, Selenof, Selenop, Selenow, Sesn1, Sh3bgr, Shisa5, Slain2, Slc25a20, Slc25a3, Sln,
Smad5, Sod2, Sorbs2, Sparc, Sparcl1, Spink8, Srsf11, Srsf5, Stx17, Sulf2, Sult1a1, Swi5, Tagln2, Tarbp2, Tbca, Tcp11l2, Tgm2, Timp4, Tmcc2, Tmem126a, Tmem256, Tmem50b, Tnfrsf12a, Tnni3, Tnni3k,
Tnnt2, Tob2, Tpm1, Tppp3, Trim63, Trim72, Tsc22d1, Ttc1, Ttc19, Tuba1b, Txndc15, Unc5a, Uqcrc2, Urod, Vim, Vps29, Wsb2, Xirp1, Yaf2, Zeb1
